Organism: Homo sapiens
Source: Enrichr library LINCS L1000 Chem Pert
Set type: genes differentially expressed after treatment with a drug or compound
Resource: https://clue.io/

Up-regulated or higher (48):
NR0B1, CAPN10, CCL5, ZWILCH, TDRD3, HUS1, CDC14B, PPP1R9A, MAP4K5, KCNK5, DTX2, IGFALS, DKK3, L1CAM, EHMT1, HLA-DRA, MGRN1, NR0B2, CNOT8, IPO7, PDE4DIP, IDUA, AKT1, IGF2R, ALDH7A1,
ITCH, TMEM230, CDKN2D, KDM6A, LHCGR, ATXN1, IFI44L, MAPRE3, HTT, PROM1, PXMP2, HTR5A, PROS1, F3, PNOC, BHLHE40, APMAP, IFNW1, IL22RA1, ENPP1, CARMIL1, CCR1, TMEM161A

Down-regulated or lower (11):
ATP5MG, BABAM2, BBX, BEND5, CGGBP1, CSH1, DCAF7, ERAP1, ICAM3, KLHL21, ZSCAN12

Gene set: CPC006 MCF7 6H-forskolin-10.0
